GLUD1
Homo sapiens, Enrichr library LINCS L1000 CRISPR KO Consensus Sigs

Set type: genes differentially expressed after knockdown, knockout, mutation or overexpression of the named gene
Resource: https://maayanlab.cloud/sigcom-lincs/#/Download

Up-regulated or higher (250):
KLK5, TRIM22, SCEL, TGM2, AZU1, FHL1, KLK10, CSNK2A1, SCNN1A, GAB2, LRP2, CEACAM6, PGC, CXCL5, KRT14, GABRP, GALNT14, SLC25A5, FMR1, FZD4, CYP4B1, SYNPO, FZD6, PDZD2, AZGP1,
CLDN1, SPRR1B, AKR1C1, NDNF, PARP2, IGLL1, CYB5A, ATAD2, AKR1C3, ACD, FLRT3, SORL1, SORBS1, UXS1, KRT6A, DTX4, FGG, TCF4, KLK7, FCN3, CD93, RAD51AP1, ADIPOQ, OLR1, BHLHE41,
RGS13, KRT16, MGP, DIPK1A, S100A2, SPRR3, ATRN, PITX1, HYAL1, ANOS1, TM4SF1, TRIM29, VLDLR, TACC2, DSC3, KRT15, FERMT1, TXNDC9, PSCA, RBP4, PMM2, GNAS, EGFL6, CRYAB, CXADR,
RHCG, CX3CL1, DEFB1, MAL, FABP4, TRAK1, SLC6A14, ATP5F1B, NEFH, FMO2, SIRPA, SERPINA3, NDRG1, TBX2, FRMD4B, BBOX1, SERPINB8, MELK, TGM1, IL1RN, ALDH5A1, FN1, IFI44L, TSPAN13, CFB,
PPL, FOXJ3, PCNA, GINS4, CHI3L1, EPS8L2, KCNJ16, SPRR2B, ELANE, EFNA1, DHCR7, LPAR6, PAK1, BAG3, VDAC1, SUPV3L1, CCN2, DHCR24, TMCC1, PRNP, TP63, ARHGAP17, MYO5C, RARRES1, PRTN3,
AQP3, C3, RAB4A, ISG20, PCBP1, GABRE, HOPX, SLPI, SPRR1A, KANK1, NEBL, PRG2, ERG, BTG3, ADGRG1, ZMIZ1, PCCB, AOC3, SYBU, VPREB1, KRT6B, CDC42EP4, LAMP3, COBLL1, ALDH1A1,
EIF5B, EHD3, TGFBR2, KRT13, MTM1, TIMP3, ADGRL2, MSLN, ADH1B, SERPINB2, ABLIM1, MS4A3, GPX3, WASF2, KIF14, MMP10, POLR3E, NSDHL, LTA4H, ZNF185, PKP1, FOXO1, KRT5, CDH16, PHLPP1,
LYPD1, SLC38A1, CALML3, MTUS1, EMP2, PLK1, USP6NL, AKAP7, TMPRSS11E, AKR1C2, AIFM1, CDS2, ADGRG6, CSTA, TMEM243, DCK, MECOM, KAZN, ARMCX2, KCNJ15, S100A8, CHGB, SNRPB2, ADAM10, GSTP1,
S100A9, TNFRSF21, ALOX5AP, FASTKD5, SFTPD, AQP1, CPE, CYFIP2, KRT7, SNRPB, FBXO21, MAST4, CYB5R2, ADIRF, TGFBR3, TPD52L1, IDI1, CRCT1, TMEM230, UVRAG, PNMA8A, CHRDL1, ATP9A, TLE4, RGS5,
PDE4B, MCM10, ECHDC3, MAP7, ACSL3, MALL, RBMS1, BCR, RPS6KA2, NFIB, INAVA, SCGB1A1, IRAK1, DNTT, SEC61A2, DSG3, CRYBG1, CPB1, KRT17, PI3, SFTPC, ANXA3, JADE3, C7, HEATR1

Down-regulated or lower (244):
AASDHPPT, ABCC3, ABL1, ACAP2, ACBD3, ACP5, ACSL5, ADH5, ADORA2B, AHNAK, AIF1, AKR7A2, AKR7A3, ALDH1A2, ALDH2, ANKRD10, ANXA6, AP2S1, ARFIP1, ARL6IP1, ATG3, ATP5ME, ATP8B1, BAG2, BATF3,
BCHE, BIN2, BIRC2, CCL13, CCNB1, CD300A, CDKN2A, CES3, CHN2, CHST2, CKB, CLCA1, CLCN3, CLDN4, CLEC7A, CLIC1, CNTNAP2, COL1A2, COL3A1, COL4A5, COL6A1, COL6A2, COL6A3, CPVL, CRIP1,
CTH, CTNNAL1, CTNNB1, CTSK, CX3CR1, CXCL8, CYBRD1, CYP2C9, CYP3A4, DCLK1, DCUN1D4, DHRS7, DIO2, DKK1, DLG5, DLK1, DPYD, DSP, DUSP3, DUSP5, ECI2, EFHD1, EFHD2, EFNB2, EIF2AK1,
EIF5A, EMP3, ENO2, ENTPD1, EPHX1, ERBIN, EVA1B, EVI2A, EXTL2, F13A1, F3, FBXW12, FCGBP, FGL2, FGR, FLNC, FOXG1, FTH1, GALNT10, GALNT11, GGA1, GOLGA8A, GPM6A, GREB1, GREM1,
GSTO1, GUCY1A1, GUK1, HMGB2, HMGCS2, HNRNPL, HOXB6, IER5, IFI30, IFI35, IFI6, IFT25, IGFBP5, IKBKE, IL2RB, IQGAP2, ITGA2B, ITM2C, JAM3, JCHAIN, KANK2, KCNJ2, KLF10, LGALS1, LGALS2,
LGR5, LPAR1, LTBP1, LYPLA1, MAGEA3, MAGEA6, MDK, MFAP2, MFAP3L, MICAL2, MLPH, MMP11, MMP12, MMP14, MPC2, MSX1, MXI1, MXRA8, MYBPC1, MYO1D, NANOG, NCAM1, NDP, NDUFA6, NES,
NFAT5, NID2, NLRP2, NRN1, NUP133, NUPR1, NUSAP1, OLFML2B, OPHN1, P4HA1, PBLD, PCCA, PCGF2, PDGFRA, PDP1, PDZRN3, PEG10, PEG3, PHF1, PIP, PKIG, PLAGL1, PLAT, PLCB3, PLEKHA5,
PLIN2, PLOD2, POLR2F, POLR2I, PRKAR1A, PRKAR2B, PRR11, PTK7, RAMP1, RAP2A, RAP2B, RCAN2, RGS3, RHOC, RNASE6, RNF167, RNF187, RTN2, SAMSN1, SATB2, SCD5, SCG5, SCO2, SDC2, SELPLG,
SEPHS2, SHTN1, SLC16A1, SLC26A3, SLC35F2, SLC39A14, SLN, SNAI2, SPATS2L, SPON2, SSX1, STX8, TFF1, TFF3, TGFB1I1, THY1, TIPRL, TMEM14B, TMEM158, TMEM176A, TMEM63A, TOMM20, TPBG, TPST2, TRAF5,
TRAPPC3, TSEN2, TSPAN4, TSPAN5, TTC38, TWF1, TXNIP, UBB, UBE2E3, UGT2B15, UQCR11, UROD, USP48, VEGFA, WSB1, ZBTB18, ZBTB20, ZIC1, ZNF160
